# RRP9

Organism: Homo sapiens
Source: Harmonizome dataset LINCS L1000 CMAP CRISPR Knockout Consensus Signatures
Set type: gene perturbation
Association: gene-gene associations by differential expression of gene A following perturbation of gene B
Measurement: gene expression by L1000 assay

ribosomal RNA processing 9, small subunit (SSU) processome component, homolog (yeast). This gene encodes a member of the WD-repeat protein family. The encoded protein is a component of the nucleolar small nuclear ribonucleoprotein particle (snoRNP) and is essential for 18s rRNA processing during ribosome synthesis. It contains seven WD domains required for nucleolar localization and specific interaction with the U3 small nucleolar RNA (U3 snoRNA). [provided by RefSeq, Oct 2012] (NCBI Entrez Gene Database, 9136)

Increased expression (249):
S100P, APOD, GNAS, FTH1, ADIRF, KRT19, IER5, PTGER4, PPARG, JMJD6, CXCL8, PROM1, AREG, IFI27, RND3, HMOX1, KLHL24, SCG5, MXRA7, RPS27L, OLFM4, KRT7, MIR22HG, NRCAM, GEM,
AOC1, DYNLL1, SMURF2, MT1X, SNAI2, PITX3, G0S2, TRIM8, MT1F, TM9SF3, RAMP1, MAOA, ATF3, SRPX, GPR137B, JAG1, RELB, CXCL13, NT5E, MAP1LC3B, LAMC2, ZBTB10, PHYH, GPRC5A, DNAJC12,
GADD45A, GALNT1, INAVA, AKR1C3, MAF, RRAGC, AMIGO2, GPX2, CRYAB, SEMA5A, NEBL, DUSP5, CTSH, PRSS3, IRS1, LMNA, SLC39A4, MLF1, SMAD7, ADAMTS5, ICAM2, AKR7A2, ZMAT3, SATB2, FUCA1,
PALLD, PTP4A1, PTK2B, WASL, CTNND1, PHLDA2, HTRA1, BIK, ITGAV, ST18, IFI6, FEZ2, NPC2, DKK1, CLEC3B, BCAS1, AHR, TUFT1, IPO13, CDKN1A, SLC2A10, LXN, DUSP10, MAFF, DHRS2,
OSR2, SAT1, SPINK1, HBEGF, CALB1, GLOD4, CXCL3, MMP7, RARRES1, LCN2, SERPINB5, PLSCR1, GALC, H2BC5, TAX1BP3, WTAP, FEZ1, ELF1, SOX9, RALA, NEU1, ABAT, TNFAIP3, MT1M, C1orf54,
SOX4, PLIN2, PPP3CA, TBX3, SIK1, ISG15, IGFBP4, EFNA1, ATP5F1E, TMEM176B, SPOCK1, ETNK1, PLAAT3, TGFA, EMP1, DNAJB9, ITGB4, INPP4B, PPCS, XIC, CTBS, FOSL2, VCAM1, NCAN, CTSD,
SCPEP1, S100A11, CCNG2, SPON2, BTG1, PENK, EFNB2, NEDD9, TNFRSF10B, TSC22D2, STAMBP, MAGEA3, BLNK, PICALM, HOMER1, AKR1C2, FDX1, IFIT1, H1-2, AKAP12, CCN2, REV3L, TPST2, SH3YL1, ALCAM,
CHP1, RRAGD, COX7A1, TIPARP, VAMP8, INSL3, TNFSF9, ITM2C, TPST1, S100A14, SNHG32, PXDC1, SC5D, HMGA1, DST, SLC19A2, ANXA1, RAB5A, CYBA, HNMT, QTMAN, CLDN3, SLC16A4, FAR2, RTN2,
DCN, CCNA2, CCL20, LIMK2, H2AC8, BAG3, BCL3, MT1E, JMJD1C, ID1, MOB4, ANKRD12, MITF, YBX1, ERMP1, CLDN4, FAS, RIPK2, PUF60, CCL21, NOTCH1, NID2, NAMPT, REXO2, KCNJ16,
KLF4, PFDN2, DNAJC6, PDGFC, JCHAIN, SERPINE1, RNF103, LAMTOR3, RNF19B, JUP, ATP5MJ, FCGBP, MT1H, RRAS, ADAM9, GALNT3, SCUBE2, ZPR1, GPX3, LSM5, QSOX1, BAG2, GPNMB, ANXA4

Decreased expression (249):
USP7, SIRT3, OLFM1, ASF1B, KIF20A, ENO2, LOX, NELL2, DNAJA3, GAL, SPINK5, MYBL2, FOXM1, APOA2, PTK2, GALNT6, DNMT3A, IFRD2, PDZK1IP1, ASPM, CDCA3, SRSF1, NQO2, AURKB, PSMC3,
XPO7, NUSAP1, HP, GPC3, NHERF1, DAPK1, TIMELESS, ALB, DHFR, FANCG, RBM38, LIG1, APOBEC3A, RPL10, NTS, RNASEH2A, PSAT1, APOA1, PXDN, SCGB1D2, APOB, KIF23, PCK2, TK1, CA2,
SPC25, OIP5, RAD51AP1, SLC6A8, TROAP, CENPF, APOC3, EPAS1, DLGAP5, ATP1A1, PSRC1, SYBU, HMGB1, TPI1, CASP2, AHSG, NVL, SPDL1, HYOU1, HNRNPAB, TFDP1, COL4A5, F3, PRKACA, BIRC5,
AIM2, SLC16A1, ABCC4, DMD, SYNGR3, FGFR3, GSTA1, FASN, KIF15, CACNA2D2, TRMT5, BEX3, KNTC1, CARHSP1, RMI1, MEIS1, PER3, NEIL3, ITSN1, OAZ1, RET, PTPRZ1, ATAD2, KIF18A, PTH2R,
ADM, NRGN, EEF1A2, COL1A2, MCM10, CA9, CBS, SPAG5, PRC1, AARS1, ANKS1B, SNRPB, DHCR24, TLR2, HMMR, SNRPA, MCM5, ATRX, KIF1B, CIT, CCNF, CEP55, PSIP1, KIF11, PI3,
NIBAN1, NSD2, ZFAND5, MCM2, PGAM1, NAP1L4, WT1, PAFAH1B3, TNFSF13B, EIF4EBP1, AQP5, FANCL, GINS3, IPO9, ESPL1, SDC2, LMNB1, EML4, TOP2A, ITIH2, MLEC, PRKD3, GNAQ, CD1D, ORC1,
CLU, PGD, NCAPD2, GOT2, ST3GAL6, EXO1, GTSE1, GIMAP4, KCTD3, FANCA, PSPH, HMGB2, ENO1, MCM3, ACADM, NCAPG2, CDK2, AQP3, FGG, MCCC2, SKA1, SLC22A4, SET, SERPINC1, WARS1,
CDC45, CCT5, KIF5C, EPRS1, SLC2A4RG, ATXN7L3B, PRDX2, PRIM2, MARS1, IDE, NCAPH, DNMT3B, SUV39H1, ZMYM3, ALDH3B2, FTO, MELK, AKT1, CALD1, ADAM28, CXCL14, PFAS, PBX3, CDC6, ASH2L,
COL11A1, ADISSP, DDX11, TRIM14, HNRNPA3, TAGLN, POLD1, NUP160, INSIG1, POLE2, PRF1, KPNB1, TACC3, MUC16, CHEK1, ST6GALNAC5, HNRNPH1, RRM2, P4HB, PDZK1, NUCKS1, CBX1, CGA, PTGS1, FEN1,
NUDT21, SERPINA1, KIF18B, SRM, IFI16, EVL, CPOX, RHOA, ANP32A, TTK, APOH, TMSB15A, NCAPD3, AK4, SF3B3, HNRNPU, ORM1, SHMT2, HACD3, UNG, SPRR1A, EIF2AK2, RBM6, KIF4A

Link: https://ncbi.nlm.nih.gov/gene/9136
